Cell-essential genes in PE/CA-PJ15
Homo sapiens, BioGRID ORCS

Genes with a Scaled Bayesian Factor (BF) greater than 0 were identified as fitness genes (hits) for this cell line in this CRISPR screen. The modified BAGEL analysis computed gene-level BFs by the sgRNAs by averaging them instead of summing them. A 5% FDR threshold was used.

Cells: PE/CA-PJ15 (Tongue Cancer Cell Line)
Setup: Timecourse, 14 Days
Phenotype: cell proliferation
Library: Human CRISPR Library v.1.1 (CRISPRn, knockout, Cas9)
Format: Pool, negative selection
Genes scored: 17995
Analysis: BAGEL
Hit criterion: Score.1 (Bayes Factor) > 0.0
Study: Behan FM (2019), PMID 30971826

Hits (1809):
USP17L5, RPL21, ALG1L1P, RPLP1, OGT, RPL23A, CCNA2, EIF3G, WWTR1, RASA4, RPL13A, EIF6, DYNLRB1, NUP85, COPB1, SART3, NXT1, TRNT1, UXT, PCNA, SBDS, VARS1, ELOB, PRPF4, CENPM,
SEC13, RANGAP1, FDX2, RBBP4, DNM2, ATP6V1C1, ATP6V1B2, ATP6V0D1, ATP6V0C, ARL2, ARIH1, AQR, ANAPC1, ALG2, ACTR2, ACTL6A, ABCE1, ZPR1, YRDC, YARS1, XRCC6, XAB2, WEE1, WDR77, SKIC8,
WDR33, VPS28, VPS25, VCP, UBR4, UBL5, UBE2I, UBA52, U2AF1, POLR1F, TUBGCP4, TRMT112, TOP2A, TONSL, TICRR, THOC2, TBC1D3F, SSU72, SS18L2, SRSF7, SRSF3, SRSF2, SRP54, SPC24, SOD2,
SOD1, SNRPG, SNRPF, SNRPE, SNRPD3, SNRPD1, SNRPA1, SNRNP25, SNRNP200, SMU1, SF3B5, SF3B4, SF3B3, SF3B2, SF3B6, SF3A3, SF1, SEC61A1, SARS1, SACM1L, RUVBL2, RRM1, RPSA, RPS8, RPS7,
RPS4X, RPS3, RPS28, RPS27A, RPS23, RPS21, RPS20, RPS19, RPS18, RPS16, RPS15A, RPS15, RPS12, RPL7, RPL5, RPL38, RPL37A, RPL34, RPL32, RPL31, RPL30, RPL3, RPL27A, RPL26, RPL23,
RPL19, RPL18A, RPL17, RPL15, RPL13, RPL12, RPL11, RPF2, RPA3, RHEB, RGPD6, RCC1, RBMX, RAN, RAD51, QARS1, PSMG4, PSMD6, PSMC3, PSMB4, PSMB3, PSMA6, PSMA3, PSMA2, PRPF38A,
PRPF31, PRPF19, PRELID1, PPWD1, PPP4C, PPIL2, POLR3B, POLR3A, POLR2K, POLR2D, POLR2C, POLR2B, POLR2A, POLD1, PMPCB, PLGLB2, PHB2, PHB1, PFDN6, PAK1IP1, LTO1, NUTF2, NUBP1, NSF, NPIPA5,
NOP58, SNU13, NEDD8, NCBP2, NCBP1, NARS1, CIAO3, NAA38, MOB4, MFAP1, MED6, MDN1, MAK16, MAD2L1, LYRM4, LSM5, LSM3, LSM2, LONP1, LCE1E, KIF23, KIF11, IMP3, ILF3, IARS1,
HSPE1, HSPD1, HSPA9, HMGCS1, H2BC15, H2BC7, H2BC3, GUK1, GTPBP4, RACK1, GMPPB, GINS4, FAU, FAM86B1, ESPL1, ERH, EIF3A, EFTUD2, EEF2, DTYMK, DTL, DHX15, DHPS, DHDDS, DBR1,
DARS1, DAD1, CSE1L, INTS11, CPSF3, COPS5, CNOT3, CLP1, CKAP5, CDK1, CDC7, CDC27, CDC20, CCT8, CCT3, CCND1, SPOUT1, BIRC5, BCL2L2-PABPN1, BANF1, AURKB, ATP6V1H, LSM7, COPS2, GSPT1,
ATP5F1A, UTP6, MED20, COPB2, POLR2E, NAA15, GPN2, EIF3B, WDR18, TCP1, TSLIG1, SCD, PKMYT1, RPL36, PUF60, POLR2F, GGPS1, SPC25, POP5, PMF1, ZNHIT2, RRN3, SCAP, RPA1, CLTC,
EEF1A1, CINP, UBTF, SUPV3L1, BRF2, CTDP1, DKC1, ACTR10, POLR1B, RPL6, EIF1AX, RBX1, CRNKL1, PCBP1, GAPDH, PPP2R3C, NAT10, COPS6, OSGEP, CFAP298, DDX54, MAGOH, LSM4, TAF1B, TIMM13,
PTPN23, CARS1, SNW1, NRDE2, PSMA7, FARSB, SLU7, GTF2A2, NIFK, NAPA, DDX47, CCT6A, CTCF, PSMD11, PLK1, TSR2, SNUPN, LUC7L3, EIF5A, PAFAH1B1, RPS13, NEDD1, SRP19, HNRNPL, SF3B1,
AARS1, GPN1, EIF4A3, CDK9, UPF2, POLR2G, MED11, ANAPC10, IPO11, TTC27, NSL1, MCM3AP, ERCC3, TXNL4B, TRAPPC8, RSL1D1, RFC5, METAP1, MPHOSPH10, PSMC6, FNTB, SYMPK, SNRPB2, RTF2, RPL10A,
DDB1, PRPF8, POLR1E, KCMF1, NOP16, TBL3, PDCD11, KAT8, TARDBP, LAS1L, CCNK, MARS1, MCM7, RBM14, DHX37, MAT2A, TAF6, EIF3D, EIF2B2, PLRG1, RPS11, RPL8, PPAN, BUB3, ABCB7,
KNTC1, CDIPT, RPLP0, ATP6V1A, CPSF2, DYNC1I2, UPF1, HAUS1, RPAP1, NCAPG, HAUS5, SRSF1, PRMT1, CDC16, SNRNP27, NAA50, RRS1, EIF1, TUBA1B, GINS2, RPL22, CDC37, COPS8, EIF3CL, ECD,
EIF3F, VMA22, DDX20, RACGAP1, H2AC14, RCL1, CAPZB, PSMC5, POLR3K, HAUS4, PSMA5, TUBGCP6, EIF2B5, DDX42, METTL16, RPL24, PNPT1, WDR43, RPP38, NCAPD2, DNAJC11, ENY2, KANSL2, RPLP2, TRAPPC1,
TAF1C, TRIAP1, CENPA, SUPT5H, IGBP1, GRPEL1, PRMT5, TRAPPC3, SAP30BP, INTS9, PRELID3B, USP39, PDPK1, PCBP2, DDOST, TBCB, CDC23, LETM1, SPCS3, ORC6, GTF3A, POP1, WDR75, GTF2E1, TUBG1,
CHMP6, PGD, HJURP, TSR1, THOC7, SUPT6H, GEMIN6, DDX49, RBM17, RPS14, ARPC4, RPL7A, TBCD, WBP11, NUF2, CWC22, MCM2, EXOSC9, CIAO2B, MYC, PGGT1B, GINS1, CDC5L, PNO1, GMNN,
RPP14, INTS4, HDAC3, PPP1R8, UTP20, SMC3, GNL3, CDT1, SDAD1, HAUS3, PRPF38B, EXOSC6, DHX9, MED4, VIRMA, NPAT, PRIM1, NOTCH2NLA, CHMP7, PCID2, TPR, PSMB6, PSMB5, ELP6, MYH9,
EXOSC4, YJU2B, PSMD3, CSNK2B, PSMA1, DMAP1, TARS1, ISCU, RSL24D1, POLR3F, FBXO5, EPRS1, NOL9, UFD1, ACTR3, CLNS1A, CENPW, VRK1, KANSL3, ALG1, SLC25A3, ATP5F1B, RNF20, CENPK, HEATR1,
SUPT16H, EIF3I, DDX39B, HSCB, DIMT1, RPP30, PRC1, PES1, TUBGCP2, RPS5, TPT1, BYSL, PPIL4, ALDOA, SAE1, UTP18, EIF2S3, SPDL1, PELO, UBE2N, U2AF2, EIF1AY, NAPG, RIOK1, POLD3,
AAMP, GEMIN8, SRBD1, SMC1A, LAMTOR3, CCT4, NVL, LARS1, GTF2B, GARS1, CPSF1, CHCHD4, PDCD7, EIF2B4, TBCA, EIF3J, CDC45, ALYREF, UBA6, TNPO3, DUT, SNAPC3, HNRNPK, DDX21, PPP1R12A,
RFC2, UTP15, YJU2, GRB2, CMPK1, NUP160, RRP7A, CENPC, PMF1-BGLAP, NOP56, NUP93, INTS2, EXOSC7, EFL1, PPP1R7, SNRPD2, NUP155, PSMD12, ACTB, RPS24, BCAS2, SLC35B1, PSMD13, PAM16, CCAR1,
TIMM9, AFG2B, INCENP, MCM6, CDC123, RRP9, PAXBP1, ATP5F1D, CENPN, THG1L, NUP43, AFG3L2, HYPK, RBM39, IPO13, NUDT21, SNF8, NDUFC2-KCTD14, POLR2H, PSMB2, FCGR1BP, MTBP, PWP2, ATP6V1E1, MZT1,
RRP1, MED22, INTS6, BCCIP, NOL10, TOP3A, NOP2, CIAO1, KPNB1, DDX23, GOLGA6A, CHAF1B, PPIA, CDK11A, PSMG3, EXOSC2, ZRSR2, THOC3, CSNK1A1, MED31, HNRNPH1, SNRNP70, MRPL34, IMP4, CHEK1,
RPL36A, SAMM50, HNRNPC, ZBTB35, EXOSC3, DNAJA3, VPS37A, NELFCD, TRAPPC11, XRCC5, TOMM22, RABGGTB, DHX36, ATP5PB, WDR82, TUT1, TSG101, GEMIN5, PSMB7, DDX41, NIP7, DHFR, WARS1, KIN, ELP3,
DCTN3, PPP1CA, POLR2I, NKAP, GEMIN2, HCFC1, NUBP2, KARS1, TUBA1C, SMARCB1, PPP2R1A, PPA1, RIOK2, RPN1, NRBP1, PKN2, EIF4E, PTPN11, KRTAP5-10, COPE, CUL3, LTV1, RPL18, PSMD4, ATR,
COPZ1, UTP25, CENPE, EIF2S1, DONSON, RPL14, GPKOW, ATP5MG, NOP14, RUVBL1, MCM5, SDE2, SEC61G, POLR1H, RPA2, BUD23, GPS1, NUP133, COPA, TXNL4A, SON, RPS9, PPP1CB, POLR1C, NRF1,
MTOR, FARSA, DDX10, CHMP2A, CCT2, ATP6V1G1, CTR9, PMVK, TP53RK, SF3A2, CHERP, NMD3, WTAP, ETF1, NAA20, RNMT, TIMM10, RRM2, RBBP6, ANAPC4, AHCTF1, DDX5, NOL8, CDC42, RPL35,
WDR7, CTNNBL1, BOP1, MFN2, NOC2L, FIP1L1, FCF1, PRAMEF6, SPCS2, TOPBP1, CCT7, ATXN10, ACTR1A, POLR2L, COPS4, THOC5, TFIP11, DSN1, PFDN2, WDR70, ARCN1, BUB1, PREB, HAUS6, YBX1,
MMS19, GTF3C2, ATP2A2, DOHH, PHAX, RFC4, AMD1, RNF113A, SFPQ, RPL27, OPA1, ELOC, RPL7L1, RBBP5, H2BC4, NSA2, ATP5PO, IDH3A, DNMT1, PSMD14, DHX16, ERI1, TUBB4B, GGTLC2, SIN3A,
GEMIN4, PRPF40A, BRIX1, RPL4, RAMAC, CNOT1, SNAP23, ALG11, SRCAP, AFG2A, RTCB, DNAJA1, YY1, ORC4, TTK, PTPA, RNGTT, MEPCE, POP7, FIS1, PSMC2, TOP1, ATP6V1D, SNAPC2, SMC2,
VMP1, POLA2, CCNH, ELP1, METTL14, BRF1, KRTAP9-4, ABCF1, GTF2H2C, POLE, DDX56, MTREX, H2BC9, XPO1, SNRNP35, BUD31, DYNC1H1, SRSF11, BET1, THOC1, HSPA13, H3C14, PPIL1, ACTR6, ATP6V0E1,
URI1, POLE2, TPRKB, RPP21, SYS1, FNTA, INTS8, XRN2, TOMM70, TELO2, WDR3, RPS2, TTC1, ELP4, CHORDC1, PGAM4, TIMM17A, TOMM40, EFR3A, CRCP, RBBP8, MICOS10, URB1, RBM19, SSRP1,
UBAP1, ANKLE2, HSPA8, GTF3C5, POLR1A, SMG6, HARS1, NASP, UBE2L3, WDHD1, MVK, INTS15, AIRIM, IFITM3, MAX, NOL6, LSM11, CSTF3, PSMD1, TOE1, SMC6, HAUS7, MCM4, ARFRP1, MBTPS1,
CPSF6, POLR2M, POLR3C, SGO1, RAE1, GEMIN7, ATP6V1F, NELFB, TERF1, TFRC, NHP2, TOMM20, ERCC2, PLK4, ELL, RAD17, DDX18, DPH3, TUBGCP3, UTP4, SMNDC1, LCE1A, ABT1, WDR36, GTF2H2,
LCMT1, NPLOC4, PEX13, SNAPC4, SAP18, MRPS14, SRRM1, CHAF1A, H2AC15, TXN, NELFA, SLC4A7, RPE, DSCR4, POLR3E, POP4, DDA1, TTI1, MMS22L, DR1, BRD4, WDR12, MED28, OIP5, DNAAF10,
UTP11, LSM10, RRAGA, EIF5, SNAPC1, HINFP, MAD2L2, PSMG1, YAE1, PPIAL4G, POMP, RPL28, CDK6, SLC9B1, PSMD2, SLC35A1, RPS6, YTHDC1, NGDN, SMC4, EDF1, ZWILCH, CCT5, UBE2D3, SUPT4H1,
BUB1B, PSMA4, POLD2, SRP9, RIC1, TAFAZZIN, MED12, TIMM44, SNRPC, DDX52, NUP205, INO80, H3-4, AARS2, MCPH1, TUBGCP5, C19orf53, EIF2S2, NFYB, ZNF705G, H3C13, EXOSC8, HNRNPM, DCTN5, RPS10,
TMA16, EIF3C, SF3A1, GBF1, ANAPC2, CYB5B, MED17, RAC1, WDR83, AK6, ZNF407, ATP1A1, TRRAP, SNRNP40, URB2, MIS12, GABPA, ANAPC5, EIF1AD, FAM32A, CCNL1, RAB7A, NOPCHAP1, STX18, WDR1,
PGK1, SMG1, NLE1, INTS7, ARPC2, NSMCE2, RFT1, CWF19L2, GRWD1, SLTM, CDK2, DHFR2, CNOT9, ISG20L2, PDRG1, AP2S1, SHQ1, H2AC16, RPAP2, WDR46, ATP5F1C, RMP64, ELAC2, PSMC4, TMEM258,
NMT1, YARS2, INTS5, FDXR, ARHGAP11A, KRTAP5-6, FBXW11, NOM1, USPL1, TLK2, GTF2F2, DUXA, SNAPC5, SRP72, MED30, ALG14, CTU1, LCE1F, SRPRA, FTSJ3, LSM6, UROD, TFG, NOP9, MED21,
TEX10, UBA2, COX17, DGCR8, SCFD1, NUP88, MTPAP, ING3, TCOF1, CDC73, TANGO6, PSMB1, FUBP1, TRMT5, TRAPPC13, RFC3, GNL2, H2AC17, FECH, CSTF2, DNAJC17, PCF11, URM1, IARS2, SNRPB,
TAF10, RBM25, LSG1, NUS1, VPS52, GOSR2, NCAPH, STAMBP, ARID4B, CRCT1, BMS1, PPP1R2, POLA1, SRPRB, TRIP13, MCM3, TRAPPC2, BCLAF1, SETD1A, IMPDH2, KIF18A, NUP54, KCTD9, DBF4, MTIF2,
CACTIN, AKIRIN2, RPL37, UBA5, MRPL57, NOP10, DENR, RPTOR, EAPP, NUP107, PMPCA, NUMA1, GFER, 729574, MBTPS2, DNTTIP2, TRAPPC5, RBM22, UBA1, MARS2, RPF1, PPP1R15B, RARS1, ARGLU1, MRPL43,
EWSR1, ZNG1A, PPP1R10, C9orf78, EIF3M, ISY1, GTF3C1, GNB1L, SRRT, H2AC6, U2SURP, ATP5PD, H2BC13, CBLL1, NAA10, PWP1, RNF103-CHMP3, PISD, DHX8, MRPL36, ATP6AP2, RGP1, GTF2E2, HNRNPU, HSF1,
ZBTB17, DHX38, SRP68, TTI2, MCTS1, HSP90B1, KRR1, NDUFB9, UBE2V1, SYF2, CRKL, RNPS1, CFAP20, BACC1, PFN1, VHL, RINT1, WDR5, RRP15, SRFBP1, MT1E, EBNA1BP2, PNN, VPS29, KRTAP5-11,
ANKRD49, TAF1, PTTG1, INTS1, UBE3D, RABGGTA, NACA, H2BC11, SRP14, CEBPZ, ZWINT, ACIN1, SFSWAP, ORC1, RBM8A, COG3, STRAP, TIPRL, ADHFE1, MED10, CHD4, KATNB1, RB1CC1, POLR1G, NUDC,
OTOP1, FSAF1, CCNC, VCY, EIF4G1, ALG10B, MED29, NDUFAB1, HTATSF1, HAUS8, UQCRC1, TRPM7, CELSR2, MT1B, MCRS1, GTF3C4, ELP5, INTS12, LIN52, TAF1A, LAGE3, SNRPA, MRPL37, SUGP1, TMEM183A,
NUFIP1, ILF2, DROSHA, MRPL51, CLPB, ZBTB11, ANKRD36, RNPC3, CYFIP1, SSB, YKT6, STAG2, ATP5PF, SBNO1, UBB, SMARCE1, KCTD6, PRPF6, RPP40, NPM1, UBE2H, CTU2, NDUFB7, UBA3, NUCLEOLIN,
ACTG1, EIF5AL1, PIK3CA, PPP1R11, EIF3E, MRPL55, CCZ1B, ZCCHC9, SRSF10, SLC39A7, EXOC3, SMC5, TTC4, LDHA, TUFM, BIRC6, RAB6A, SART1, NAE1, DNAJB6, NCKAP1, RPAP3, ALG13, DPAGT1, ZMAT2,
CMTR1, ARMC7, ARPP19, UBE2C, VPS18, SKA1, CCDC51, SLC25A5, SLBP, VCX2, FXN, RALBP1, NUP214, PIGH, ESS2, MRPS10, SEM1, SMARCA5, NRBF2, CLSPN, UTP14A, UFC1, EXOSC5, TRIM49D1, NAA25,
SENP6, MRE11, ORC3, H2BC6, IPO7, DNAJC8, ASH2L, USP10, NDUFB1, FAM25A, GGTLC1, TUBB, CHMP5, DIS3, NDUFB3, MAFG, DDX59, TMEM230, CCDC12, UQCRFS1, WDR55, LARS2, PIK3C3, RPS19BP1, CWF19L1,
BRAP, HMGCR, NFYC, MED14, FAF2, ZNF492, GTF2A1, PPP4R3A, TMEM126B, TAF12, EIF2B3, TXNRD1, PYURF, UPK3BL1, NDC80, NOC3L, GTF2H3, LIMS3, NSMCE3, DEXI, BPTF, PPP2R2A, CTAGE9, MASTL, DDX6,
DDX27, TIMM29, PRDM10, MLST8, UBE2NL, CENPI, ANLN, EGR2, SSX2, FRG1, WDR25, PYROXD1, STARD7, PPP6C, SMG7, ADAR, SARS2, YEATS4, TAF13, CENPL, ZNF705D, TMA7, LIAS, MED18, ATP6V0B,
TIMELESS, PRKRIP1, CCDC59, CAND1, SYT15, RBM42, AGAP6, RBMXL1, ANP32B, C6orf89, SVBP, CDC6, MRPL9, TYMS, FBXO42, PAF1, DLST, SUDS3, SKA2, CDK7, SPNS1, ZNF90, EXTL3, STN1, POLR1D,
ARHGEF7, CDC40, ZRANB2, MRPL17, DYNLL1, VPS13D, BCS1L, PPP4R2, DDX1, GPN3, DAP3, MRPL50, GTF2F1, PELP1, CFL1, BANP, GPR61, CHMP3, HGS, NDUFA8, MOCS3, ACOX1, RPS25, SPRR1B, MRPL24,
DDX55, MRPL10, PSMC1, SPDYE1, ZNG1C, UQCR10, PABPN1, ACACA, NDUFB10, MVD, ADAT3, MRPL28, RAB35, FARS2, MRPL45, PSMD8, TRAIP, RPS29, CRLS1, CEP350, TBC1D10C, AIFM1, MRPL44, MRPL35, PLA2G10,
NUP35, AMBRA1, NOL12, EIF4B, ARID2, NOL11, LAMTOR2, DHX33, USP8, ZNF207, RRAGC, RFPL4A, PHGR1, KRTAP9-2, GOLGA6B, MRPL20, TEAD1, DDX24, UFM1, TAF2, MCM10, MRPL47, ZC3H13, H2BC12, RNF40,
GSK3B, TIPARP, ART3, RICTOR, VNN2, ELOF1, VPS26A, PTBP1, PPAN-P2RY11, AMY1B, EIF5B, GAK, WDR24, NUP62, DCTN2, SDHC, BUD13, TIMCC, THAP5, LAMTOR1, BORA, CYB5R4, TAF8, MED26, NOL7,
GTF3C3, CDCA5, ASCC3, LIN9, GNL3L, DCTN6, PDCL, OLA1, WAC, ARF4, F8A3, RGPD2, GYPE, USP5, MPRIP, TRMT6, COPG1, GINS3, TKT, H2BC8, PDE6H, STX4, KIAA2013, IPO9, IGLON5,
ZNF730, MTO1, H2AC7, TAF1D, ZNRD2, ATP5MGL, DDX46, TAMM41, AATF, DICER1, RANBP3, RAD51C, MYBBP1A, PRAMEF5, COX7B, CDC26, DCPS, FAHD2B, INTS3, TCERG1, USP17L10, IMMT, NUTM2F, KNL1, MRGBP,
ANAPC11, ZW10, PDE4DIP, ARL4A, KRT86, ISCA1, GFPT1, KRTAP10-4, WDR74, ATAD5, PLG, SHLD2, NUP50, MIS18A, MRTO4, ZBTB2, HAPLN2, MRPL4, EIF3L, SEC63, CDCA8, KRTAP9-6, HIGD2A, TMEM242, SUGT1,
PRR13, ATP6AP1, HEXIM1, TIPIN, RABL2A, RNF168, TAF7, SNRNP48, RNF4, KRTAP19-6, LAMTOR4, PFDN1, FRG2B, ERVW-1, RBMX2, NKAPD1, NDUFAF1, MRPL49, PTCD3, RBM4B, RTF1, CCNB1, MTFMT, BRD7, PRAMEF22,
TBCE, PSMD7, SLC25A38, UQCRC2, SKP2, UGT1A7, FAR2, CMC1, TGS1, ICE1, MRPL16, NUDT4, HSBP1, H3C2, HSPA5, KIF4A, PRP4K, UQCRB, UBE2M, H3C1, MRPS34, CCDC144A, GPATCH1, KRTAP5-1, HNRNPF,
POTEM, NIPBL, FAM133B, POTEE, ALG5, PDSS1, TIMM22, ZNF830, UBAP2L, INTS10, RAD52, CADM4, MESD, ADH5, HUWE1, HAUS2, TECR, ZNF335, PDCL3, TNPO1, NBAS, SLC25A26, MED9, RPL26L1, PNKP,
VDAC3, FEN1, EIF4A1, RTRAF, TRIM49, AP1S2, CUL2, HIKESHI, COX6B1, EXT2, SMIM3, ZC3H18, PRB4, ADSL, LEMD2, SINHCAF, POTEI, KRT81, CCDC144NL, TIMM50, POTEG, DNLZ, SSX4, COPS3, DPY30,
OSBP, TRMT10A, CIRSR, MRPS5, H2AC12, MED27, MRPL42, HEPN1, DAP, FGFR1OP2, CASTOR3P, THAP1, PHF5A, RAD1, CHMP4B, NDUFA13, ALG8, NDUFB6, UBQLN4, CSTF1, VDAC1, FAM168A, LCE5A, CXCL2, FDX1,
ALG10, DNM1L, OXA1L, RPL35A, CENPP, TVP23C-CDRT4, LUC7L2, CNOT11, IDI1, VMA12, KLHL11, SKP1, PDCD5, NOB1, TRMT10C, ZNF729, RAB1A, PGS1, RILP, PRPF18, CPSF4, NPHS2, NFS1, AK2, ERBB3,
KDM2A, EEF2KMT, BTF3, RTEL1, BCAP31, TARS2, LGSN, INTS14, NFRKB, AJM1, EXOC4, MED7, STIL, HMGA1, FKBP1A, NFE2L3, CAP1, EIF2B1, SCAF1, RCN2, MSTO1, CCNYL1, TFDP1, MRPL48, AURKA,
DENND10, PAPOLA, VPS35, UQCR11, PRDX2, GTF2H5, RFPL2, PPIE, APIP, IK, ZMAT5, SARNP, GATB, DCTN1, PNISR, EHMT2, TINF2, NELFE, SPATS1, CEP85, KAT5, POTEJ, KRTAP21-1, FLII, RBMS1,
COQ4, MLX, BMPR1A, CKS2, SPRTN, SSBP1, PIK3R4, TUBA3D, ABCD1
